# betonicine-4301

Organism: Homo sapiens
Source: Harmonizome dataset CMAP Signatures of Differentially Expressed Genes for Small Molecules
Set type: small molecule perturbation
Association: gene-small molecule associations by differential expression of gene following small molecule perturbation
Measurement: gene expression by microarray

Increased expression (99):
AQP6, AFF1, DOK4, PIK3IP1, GK, KCNG1, KLHL18, DNMT3A, NUP54, TMPO, ESR1, POU2F3, CR1, SMG7-AS1, CUBN, SLC16A4, PCM1, IFIT2, ERN2, RO60, TIPRL, AQP4, IGHM, ZFPL1, IL2RA,
KIFC3, ZMYND8, PAM, PLEKHS1, GCNT1, SMG1, EDN1, ARVCF, SLC16A6, TBXT, RNF2, ARPIN, ADAMTSL4, CTBP2, KCNJ8, ZNF749, LATS1, ZNF280B, IRF4, CHRNB1, DST, SERPINI2, TTC39A, MRNIP, WTAP,
FSCN3, OR1D2, HRG, MBNL2, PPIA, COBLL1, MAP2K5, TSC22D3, POU6F1, SCARB1, SUGP1, PTCH2, RGS5, RGS12, RAB14, RAD23B, ONECUT2, IL6ST, TADA2A, PER2, COL16A1, AVPR1A, KCNQ2, AURKA, H1-4,
ZSWIM1, ADAM22, MOS, SOX10, GTF2A1, N4BP2L1, SOX15, SCN3B, TEAD1, EGR1, RUNDC3A, SZRD1, SLC15A2, PVT1, REEP2, CYTH3, KCNQ3, MAP3K1, CCL5, H2AC4, LAT2, NCLN, CEBPD, CPED1

Decreased expression (96):
- LSM14B (LSM family member 14B)
- TCEAL2 (transcription elongation factor A like 2)
- EFNB1 (ephrin B1)
- GRM6 (glutamate metabotropic receptor 6)
- ANXA10 (annexin A10)
- KIAA0319L (KIAA0319 like)
- PMPCA (peptidase, mitochondrial processing subunit alpha)
- ALOX12P2 (arachidonate 12-lipoxygenase pseudogene 2)
- MYL9 (myosin light chain 9)
- BCL11B (BCL11 transcription factor B)
- RAB5B (RAB5B, member RAS oncogene family)
- SENP7 (SUMO specific peptidase 7)
- CBX8 (chromobox 8)
- MUC3B (mucin 3B, cell surface associated)
- CERS4 (ceramide synthase 4)
- HYI (hydroxypyruvate isomerase (putative))
- ATP6V1G2 (ATPase H+ transporting V1 subunit G2)
- BIK (BCL2 interacting killer)
- CD82 (CD82 molecule)
- EHD3 (EH domain containing 3)
- MTG1 (mitochondrial ribosome associated GTPase 1)
- TRPM4 (transient receptor potential cation channel subfamily M member 4)
- MFGE8 (milk fat globule EGF and factor V/VIII domain containing)
- UNC93B1 (unc-93B1 regulator of TLR signaling)
- CCDC106 (coiled-coil domain containing 106)
- ZNF711 (ZFX family zinc finger ZNF711)
- CEP41 (centrosomal protein 41)
- APOL6 (apolipoprotein L6)
- XRCC3 (X-ray repair cross complementing 3)
- PICK1 (protein interacting with PRKCA 1)
- ZIC3 (Zic family zinc finger 3)
- POM121 (POM121 transmembrane nucleoporin)
- PTPRU (protein tyrosine phosphatase receptor type U)
- PLEKHB1 (pleckstrin homology domain containing B1)
- H1-0 (H1.0 linker histone)
- RNF122 (ring finger protein 122)
- LRP3 (LDL receptor related protein 3)
- KCNB1 (potassium voltage-gated channel subfamily B member 1)
- TAGLN (transgelin)
- HNRNPA3P1 (heterogeneous nuclear ribonucleoprotein A3 pseudogene 1)
- PRICKLE3 (prickle planar cell polarity protein 3)
- KLF3 (KLF transcription factor 3)
- LRP2 (LDL receptor related protein 2)
- CAPN15 (calpain 15)
- PLXNB3 (plexin B3)
- CCDC7 (coiled-coil domain containing 7)
- GPR22 (G protein-coupled receptor 22)
- RBM19 (RNA binding motif protein 19)
- MTCP1 (mature T cell proliferation 1)
- ARRB2 (arrestin beta 2)
- TLN1 (talin 1)
- EGLN3 (egl-9 family hypoxia inducible factor 3)
- HSD17B14 (hydroxysteroid 17-beta dehydrogenase 14)
- RWDD2A (RWD domain containing 2A)
- HLX (H2.0 like homeobox)
- SSTR4 (somatostatin receptor 4)
- GNL3LP1 (G protein nucleolar 3 like pseudogene 1)
- TBXAS1 (thromboxane A synthase 1)
- SOX21 (SRY-box transcription factor 21)
- SMPD2 (sphingomyelin phosphodiesterase 2)
- CHRDL1 (chordin like 1)
- THNSL1 (threonine synthase like 1)
- SLC36A1 (solute carrier family 36 member 1)
- BACH2 (BACH transcriptional regulator 2)
- FMO4 (flavin containing dimethylaniline monoxygenase 4)
- TNFSF12 (TNF superfamily member 12)
- RSPH14 (radial spoke head 14 homolog)
- FBXO2 (F-box protein 2)
- BATF3 (basic leucine zipper ATF-like transcription factor 3)
- ETV7 (ETS variant transcription factor 7)
- CPNE7 (copine 7)
- CNOT3 (CCR4-NOT transcription complex subunit 3)
- ALDH2 (aldehyde dehydrogenase 2 family member)
- DOC2A (double C2 domain alpha)
- ME3 (malic enzyme 3)
- HOXA7 (homeobox A7)
- CLEC16A (C-type lectin domain containing 16A)
- TSPAN32 (tetraspanin 32)
- MST1 (macrophage stimulating 1)
- ARHGEF26 (Rho guanine nucleotide exchange factor 26)
- H2BC3 (H2B clustered histone 3)
- SH3BGR (SH3 domain binding glutamate rich protein)
- LRRC61 (leucine rich repeat containing 61)
- GPATCH2L (G-patch domain containing 2 like)
- PGP (phosphoglycolate phosphatase)
- PDE6B (phosphodiesterase 6B)
- SPTBN2 (spectrin beta, non-erythrocytic 2)
- SLC1A3 (solute carrier family 1 member 3)
- FAM110B (family with sequence similarity 110 member B)
- CBL (Cbl proto-oncogene)
- DEAF1 (DEAF1 transcription factor)
- IQSEC2 (IQ motif and Sec7 domain ArfGEF 2)
- IGFBP4 (insulin like growth factor binding protein 4)
- TSC22D4 (TSC22 domain family member 4)
- IL2RG (interleukin 2 receptor subunit gamma)
- KLHL26 (kelch like family member 26)
